# Maxacalcitol

Organism: Homo sapiens
Source: Enrichr library LINCS L1000 Chem Pert Consensus Sigs
Set type: genes differentially expressed after treatment with a drug or compound
Resource: https://maayanlab.cloud/sigcom-lincs/#/Download

Up-regulated or higher (248):
ABCC3, ABL1, ACO2, ACOT7, ADAM19, ADAMTS1, ADIRF, ADM, AHNAK2, AIDA, AKAP12, AKR1B1, AKR1C3, AKR7A2, ALDH1A3, AMIGO2, ANO1, ANXA3, AP2M1, APBB2, APLP1, APLP2, AREG, ARPC1A, ASAP2,
ATP2A2, AXL, BASP1, BEX1, BICC1, BMP2, BST2, CAP2, CAPZB, CAV2, CAVIN3, CCNE2, CDCA4, CDKN1A, CEACAM6, CETN2, CFLAR, CLSTN2, CNN1, COL1A1, COL1A2, COL4A1, COL6A1, COL6A2, CPB1,
CPM, CRNN, CSRP1, CTSD, CXCL1, CXCL14, CXCL2, CXCL8, DDAH1, DDR2, DENND1B, DEPP1, DKK1, DLC1, DNAJA3, DONSON, DPYSL2, DUSP1, DUSP5, E2F2, ECM1, EFEMP1, EHD2, EIF5A, ENO2,
EOGT, EPHA2, EPHX1, EVC, F3, FADS1, FADS3, FAS, FBLN1, FBP1, FGD6, FGFBP1, FN1, FOXF1, FSCN1, FSTL1, FXYD3, FXYD6, GEM, GJA1, GNG11, GPRC5A, GPX1, GPX3, GREM1,
GSTP1, HBEGF, HPGD, HSPB8, ID1, IGFBP3, IGFBP5, IGFBP6, IL1A, IL1B, IL6, IL7R, INPP4B, ITGAV, JCHAIN, KANK2, KCNE4, KCNJ15, KDELR3, KRT13, KRT18, KRT19, LAMB1, LDOC1, LGALS3BP,
LHFPL6, LOX, LOXL2, LPAR1, MAP1A, MAPK13, MBNL2, MBOAT7, MDK, MEIS2, MET, MGLL, MLLT11, MLPH, MMP1, MRPS16, MSMO1, MSRB2, MTCL1, MYBL1, MYOF, NAV3, NBL1, NPC1, NPY1R,
NRIP1, NRP1, NSDHL, NT5E, NXN, OXCT1, P3H2, PAPSS2, PBX3, PDGFA, PDGFC, PDGFRA, PDLIM4, PEG10, PFKFB3, PGD, PIN1, PITX1, PKD2, PKM, PLAT, PLAU, PLLP, PLOD2, PLPP3,
PLXNA2, PLXNB2, PMM1, PNMA2, PPIC, PPP1R1A, PPP1R3C, PSCA, PSIP1, PSMC3IP, PTGIS, PTX3, PUDP, RAB5IF, RAC2, RBPMS, RER1, RFTN1, RGS4, RHOD, RNASE1, RRAS, S100A14, SDC4, SERPINE1,
SERPINH1, SFRP1, SHOX2, SLC16A3, SLC20A1, SLC25A1, SLC2A6, SLC35E3, SLC39A8, SLC4A4, SMAGP, SMCO4, SNAP25, SNAP29, SNRNP25, SORT1, SPRR3, SQOR, ST6GALNAC2, STC1, STK39, TBX3, TCEA2, TFPI, TFPI2,
TGFB1I1, TGM2, THBD, THBS1, TMBIM1, TMEM97, TNFAIP2, TNNT1, TPBG, TREM1, TRIOBP, TSKU, TSPAN1, TSPAN13, TSPAN4, TUBB6, TXNDC9, UBA1, UCHL1, UPP1, WNT5A, WSB2, ZNF185

Down-regulated or lower (244):
EIF3M, CCDC47, S100A8, TSPAN7, RNASET2, RELN, TOX3, RNF44, LZTFL1, RBM6, AVL9, EXPH5, MERTK, RBM8A, SP2, KDM3A, DDX21, LBP, NXT2, IMPDH2, ELANE, GRB14, CASP10, RABGGTB, RPIA,
ZNF217, MS4A3, ITM2A, NVL, RUNX3, EIF3E, KRT1, XYLT1, SPON1, CHD4, NR3C1, SLC5A6, ARHGAP6, KLF4, PRPF19, BTN3A2, CD200, TSC22D3, PNOC, BRD2, SELL, KRT20, USP7, NOP56, TENM1,
ZNF711, PCNA, NPIPB3, GSE1, POLR3E, FZD3, MELK, PIAS1, MMP12, PFDN2, RNASE2, CEACAM8, HECA, SNRPE, CPD, TBPL1, PCSK1, MAGEA3, S100P, STK38L, RBM4, CLASRP, RPS25, UGT2B28, FAR2,
ACAA1, ASCL1, PHB2, SERPINF1, CHI3L2, SPON2, PTDSS1, GPM6B, TSEN2, ADGRG2, S100A9, EIF1AY, ZMYM2, HLA-DRA, PRR7, APOOL, MAGEA12, SLC38A1, S100A7, OXSM, TCF4, POMZP3, ADRB2, HPR, MRPL9,
SIAH1, TRAPPC3, MYC, CITED1, UQCRH, NOTCH1, PLCB1, EGR2, KDM5D, GMPR, NAA15, RNF103, MAF, POLG2, ID4, ST6GAL1, TRAT1, SLC6A15, RGS16, NFATC3, HNRNPH1, PDCD4, WWOX, ANKRD10, NOLC1,
TEX10, E2F5, SORL1, RAB40B, SLC4A1, HHEX, ALAS2, PWP1, HP, CSGALNACT1, FAM169A, MXI1, CHD1, DIMT1, FABP1, DDX47, PLIN2, HMG20B, PUS7, GMFG, MPO, CXADR, NHP2, AHSP, CALML5,
GPR18, RPS4Y1, PUF60, PRG2, LONP2, CHD7, SLC37A4, CYP1A1, TMSB15A, LTF, MT1X, MPPED2, RIOX2, ORM1, STK10, NR4A2, CLEC2B, DCAF8, IL16, ARID4B, S100A12, NOP16, KLF9, RMND5A, ZNF573,
SLC16A1, TCF7, PIK3C2B, SF3B5, GOLGA8A, UTP14A, RELB, PRMT3, FRAT2, NSA2, PIP, HSPA1A, GOLT1B, MAGEA4, ZIC1, SERINC5, PIH1D1, RFX5, SORD, TSC22D2, DEGS1, UXT, STEAP1, CHI3L1, SOS2,
IL6R, RGCC, MUC16, OGT, IQGAP2, EGR3, LEF1, PAGE4, KLK5, JARID2, CHTOP, NR2F1, WDR74, VCPKMT, SLC25A38, ITGA6, MTIF2, RAD23B, STAP1, MMP7, MAGEA6, KDM7A, NOP2, FBL, DPH2,
NOP14, CCDC86, HBD, DDX3Y, HMBS, SETDB1, PEX5, FCN1, LIAS, SINHCAF, COQ8A, MRPS35, TASP1, ARHGEF3, PEG3, MEF2C, NELL2, IRS2, MAP2K6
